Organism: Homo sapiens
Source: CM4AI KOLF21J CRISPRi Gene Perturbation Atlas, Harmonizome

Up-regulated genes (255):
A4GALT, ABCC12, ABRACL, ACOX1, ACP4, ACTN4, ADCY4, ADH1B, ADRA1B, ADRB2, AGO4, AKR1A1, ALDH3A1, ALDOB, ALOX15B, ALPK2, ALX4, AQP8, ARHGDIB, ARRB2, ASAP3, ASB4, ASGR2, ATE1, ATP1A4,
B4GALNT1, BARX2, C10orf105, C18orf63, C2CD4A, C5orf22, C6orf118, CABYR, CATSPERZ, CCDC17, CCDC197, CCL5, CD22, CD69, CFAP97D1, CFH, CIMIP2C, CKAP2, CLCA4, CLEC18C, CLEC2D, CMC1, COL11A1, COMT, COPS5,
COXFA4L3, CR2, CREBRF, CSRP3, CTSK, CTSV, CYP2D6, CYP2W1, DDX53, DEFB131A, DHRSX, DMAC2, DMRT1, DNAH12, DPY19L1, DUSP18, DYNLT4, EFCC1, ELAVL3, EPHX1, ESYT2, F2, FABP12, FAM240A, FCGR3B,
FER, FGF18, FGFR1OP2, FIGNL2, FKBP9, FLI1, FNDC3A, FOXL2, FPGT, GATA4, GCOM1, GDA, GGT5, GIMAP2, GMFG, GNAI1, GOLGA6B, GOLGA8R, GREP1, GRPEL2, GSG1, GSK3B, GULP1, H2AC1, HBM,
HCCS, HCRTR2, HDAC11, HIGD2B, HK3, HLA-DMB, HPCAL4, IFNL4, IGLL1, IL12A, IL19, IL1R1, IL4, IL9R, INHBC, IRX5, ISL2, JOSD2, KCNE2, KCNJ16, KIF12, KISS1, KLF2, KLHL33, KY,
LEMD2, LHFPL3, LMBR1, LMOD3, MAD1L1, MAGI2, MAP3K7CL, MARK1, MBD4, MEAK7, MEI4, MFAP3L, MN1, MYO1F, NAT16, NDOR1, NEDD4L, NLRP10, NLRP5, NPR3, NSD1, NUPR1, OR2A7, OR51A7, OR51B2,
OR51G2, OR56B1, PALMD, PARP3, PCBD2, PCDHA7, PCDHB8, PCDHB9, PDC, PGM5, PHYHIPL, PIP, POC1B-DUSP6, POF1B, POP7, POSTN, PPP1R2B, PRICKLE4, PRMT1, PROX2, PROZ, PRR18, PRSS57, PSG6, PSME3IP1,
QRFP, RABAC1, RHCG, RIMBP3C, RNF13, RNF222, RPA4, RPS6KC1, RREB1, RSPH10B2, RSPO1, SBSN, SCGB1A1, SEL1L2, SEPTIN14, SERPINB4, SERPINB5, SERPINC1, SERTM2, SH2D1B, SIRPG, SLC22A23, SLC25A13, SLC2A5, SLC32A1,
SLC50A1, SLC5A10, SLC6A3, SLITRK1, SMG1, SMG9, SMIM5, SPACA3, SPATA45, SPMIP1, SRSF3, STAG3, STAM2, STAT2, STOML3, SUGCT, TACC1, TDO2, TEKTL1, TERB1, TFEC, TLR1, TM2D2, TMEM179, TMEM207,
TMEM276-ZFTRAF1, TMIGD1, TNNI2, TNR, TOP3B, TRIM68, TRIM77, TSGA13, TSPAN8, TTC29, TTC9B, TXLNB, UBQLNL, UGT1A10, ULBP1, UNC13C, VRK1, VSTM2A, WDR87, WEE2, WNT16, WTAP, XCR1, XKRX, ZBED6,
ZNF138, ZNF410, ZNF436, ZNF541, ZNF841

Silenced gene: GSTA4
